Gene set: Genes Down-Regulated In Chat-expressing Interneurons Of zQ175DN Vs WT PMID32681824
Species: Mus musculus
Database: Enrichr library HDSigDB Mouse 2021
Study: PMID:32681824
Set type: gene signatures collected for Huntington's disease research
Resource: https://www.hdinhd.org/

Genes (652):
Abca5, Abcb9, Abhd14b, Abhd18, Abi2, Acat1, Adam17, Adcy1, Adprs, Aff2, Agps, Ahi1, Akap13, Akap8l, Alcam, Alg5, Ambra1, Ammecr1, Anapc5, Ankef1, Ankhd1, Ankrd13c, Ankrd13d, Ankrd17, Anks3,
Ano4, Anxa7, Ap3m1, Ap3s1, Apba1, Arf1, Arglu1, Arhgap32, Arhgap5, Arid1a, Arid5b, Arpp21, Ascc3, Asxl1, Asxl3, Atad2b, Atf2, Atg16l1, Atg2a, Atg5, Atl1, Atp2a2, Atp2b1, Atp6v0b, Atp6v0d1,
Atp6v1b2, Atp9b, Auh, Avl9, B3galt1, Bdp1, Bicd1, Birc6, Bpnt1, Bptf, Brd1, Brinp3, Btrc, Cab39, Cacna1b, Cacna2d1, Camk2d, Canx, Ccdc136, Ccdc149, Ccdc82, Ccdc90b, Ccnc, Ccnt2, Cd46,
Cd47, Cdc40, Cdh10, Cdon, Cds2, Cebpg, Celf1, Cep350, Cftr, Chd1, Chd3, Chd4, Chga, Chl1, Chpt1, Chrm2, Clasp1, Clip1, Clk2, Clock, Cnot10, Cnot4, Cntn1, Cntn4, Cntn5,
Coa8, Cog3, Cox5a, Cox8a, Cpe, Cpeb4, Creb1, Crebbp, Crim1, Cript, Csnk1d, Csnk1e, Csnk1g3, Cst3, Cstf3, Ctcf, Ctnna1, Ctnnd2, Cttnbp2, Cttnbp2nl, Cul2, Cul5, Cwc27, Cxadr, Cyrib,
Dag1, Dcaf17, Dchs2, Dcp1b, Ddhd1, Ddhd2, Ddi2, Ddx17, Ddx25, Ddx50, Diaph1, Dimt1, Disp2, Dlst, Dmxl2, Dner, Dnm2, Dok5, Dpp3, Drc8, Drd2, Dusp15, Dync1i1, Dync1li1, Edc3,
Eef1a1, Eef2k, Efl1, Eif2s2, Eif3c, Elavl2, Elavl4, Elmod1, Elovl5, Elovl6, Enah, Entpd6, Ep300, Epha7, Eps15, Erc1, Esco1, Etnk1, Exoc6b, Fam117b, Fam13b, Fam20b, Fam222b, Fam76b, Far2,
Fars2, Fbxl5, Fbxo34, Fbxo8, Fbxw11, Fcho1, Fcho2, Fhit, Fhl1, Fign, Flrt2, Fnip1, Fnip2, Fnta, Foxo1, Fsd1, Fubp1, Fxr2, Fxyd4, Fyco1, Gabbr2, Gabpb2, Gabrb2, Galnt7, Gap43,
Gapvd1, Gatad2b, Gclm, Gdnf, Gfm2, Gfpt1, Gigyf1, Glp2r, Gls, Gls2, Glt8d1, Gmeb1, Gng2, Gnl3l, Golga4, Gpcpd1, Gpm6a, Gpm6b, Gpr137c, Gpr45, Gpr88, Grb10, Grid1, Grin2b, Grina,
Gsk3b, Gtf2i, Guf1, Haghl, Hdac3, Hdac5, Hdgfl3, Hecw1, Hecw2, Herc4, Hint3, Hip1, Hipk2, Hnrnpdl, Hnrnpr, Homer1, Hp1bp3, Hps4, Hsf2, Hspa14, Hspa8, Hspa9, Htr2c, Htt, Ifrd1,
Il17d, Impact, Inafm1, Ing3, Insr, Ipo8, Jakmip2, Jkamp, Kansl2, Kat6b, Kazn, Kcna4, Kcnb2, Kcnd3, Kctd18, Kdm3b, Kdm7a, Khdrbs1, Khdrbs3, Kif13b, Kiz, Klhdc2, Klhl4, Kras, Krcc1,
Krit1, Ktn1, Lamp2, Lamtor4, Lancl1, Lcorl, Ldhb, Ldlrad4, Lemd3, Leng8, Lims1, Lin28b, Lpgat1, Lrp12, Lrpprc, Lrrc3b, Lrrc45, Lrrfip1, Lrtm1, Lsamp, Luc7l3, Luzp1, Ly6h, Lyrm9, Lysmd2,
Mafg, Magi3, Maml2, Man1a2, Map2, Map3k13, Map4k3, Mapre1, Mat2a, Mbnl1, Mcrip1, Mcts1, Mdm4, Mecr, Med13, Megf8, Metap1d, Mettl23, Mfsd6, Mib2, Mid1, Minpp1, Mitf, Mllt10, Mob4,
Morn2, Mpc1, Mrpl38, Msmo1, Mta3, Mtcl3, Mtmr3, Mttp, Myef2l, Myo5a, Naa15, Naa20, Nagk, Nap1l5, Nasp, Nbea, Nbeal1, Ncam1, Ncapd3, Nckap1, Ncor1, Ndfip1, Ndrg4, Ndst2, Ndst4,
Ndufaf5, Necab2, Nek1, Nemf, Nfkb1, Nfx1, Nipa1, Nlk, Nme7, Nmt2, Npas3, Npc1, Nr2c2, Nr6a1, Nrbp2, Nrip1, Nsmaf, Ntan1, Ntng2, Nub1, Nubpl, Nufip2, Nup98, Oaz2, Orc4,
Osbpl6, Osbpl9, Pak5, Paqr9, Parm1, Pcdh17, Pced1b, Pcf11, Pcnx2, Pcsk1, Pcsk1n, Pcyt2, Pdcd2l, Pde1b, Pde3a, Pde3b, Pdhb, Pdia3, Pdlim5, Pdzd8, Peg3, Penk, Pgap1, Pgbd5, Phf8,
Phip, Phtf1, Pianp, Picalm, Pid1, Pik3ca, Pip4k2a, Pip5k1b, Pkn2, Plpp1, Plppr4, Plppr5, Plxna2, Pnisr, Podxl2, Pogz, Polb, Ppig, Ppp1r14bl, Ppp1r14c, Ppp1r2, Ppp1r9a, Prkaa2, Prkar2b, Prpf40b,
Prpf4b, Prune2, Psap, Psd3, Psma1, Psmd11, Psme4, Pstk, Ptbp2, Ptchd4, Ptn, Ptp4a3, Ptpn5, Ptpn9, Ptpro, Ptprz1, Rab24, Rab3c, Rab5b, Rabep1, Rac3, Rad23b, Rap1gds1, Raph1, Rasa1,
Rasa3, Rb1, Rbm26, Rbm28, Rbm4b, Rbm5, Reep5, Rev3l, Rfng, Rfx3, Rfx7, Rgmb, Rgs11, Rgs17, Rgs7bp, Ric1, Ric8b, Rimbp2, Rit2, Rnf111, Rnf157, Rnf169, Rnf216, Rock1, Rpl11,
Rpn1, Rprd1b, Rps6ka2, Rps6kb1, Rragb, Rragc, Rrm2b, Rsrc1, Rsrp1, Rufy2, Rusc2, Rybp, Sap130, Sarnp, Scaf4, Scai, Scn3b, Sdk1, Sec14l1, Sec23a, Sec24b, Sec61a2, Sec63, Selenok, Sestd1,
Sfmbt1, Sgpl1, Sh3glb1, Shank2, Sik2, Sik3, Sike1, Sirt7, Slc22a23, Slc24a5, Slc25a1, Slc25a26, Slc25a27, Slc25a40, Slc2a13, Slc35b1, Slc41a2, Slc6a6, Slc7a14, Slc7a6, Slc8a1, Slf2, Slitrk5, Slx4ip, Smarca4,
Smc5, Smg1, Smim13, Sms, Snap25, Snapc4, Snrnp70, Snrpb, Snx32, Snx5, Spag9, Spcs3, Specc1l, Sphkap, Spred1, Spred2, Srcin1, Srsf1, Srsf11, Srsf5, Ssbp2, Stau2, Stk3, Stmn3, Strn3,
Stxbp6, Styx, Svop, Syndig1, Synj1, Taf4b, Taok1, Tardbp, Tasp1, Tax1bp1, Tbc1d32, Tbc1d5, Tbc1d9, Tbck, Tcaf1, Tcp11l1, Tef, Tex264, Tfg, Thoc1, Thoc2l, Thsd7b, Tia1, Timm22, Timm23,
Timm9, Tle4, Tm6sf1, Tm9sf4, Tma7, Tmeff1, Tmeff2, Tmem117, Tmem179, Tmem191, Tmem234, Tmem50a, Tmsb4x, Tmtc1, Tnpo1, Tnrc6a, Tom1, Top1, Tpp1, Tra2a, Trank1, Trappc3, Trim33, Trmu, Trpc3,
Trpm3, Trpm7, Tshz2, Tspan7, Ttc19, Ttc21b, Ttc3, Ttc4, Ttll5, Ttr, Tubd1, Ubap2l, Ube2k, Ube2w, Ubl3, Ubr2, Uhrf2, Uqcrc2, Usp22, Usp32, Utp14a, Uvrag, Uxs1, Vamp2, Vipas39,
Vps39, Vps41, Vps54, Vta1, Wasf3, Washc4, Wdr17, Wipf2, Wipi2, Wnk1, Xrcc4, Xrn2, Yipf5, Yme1l1, Ypel2, Zbtb11, Zc2hc1a, Zc3h12c, Zcchc12, Zcchc8, Zeb1, Zeb2, Zfand6, Zfhx4, Zfp957,
Zranb2, Zswim5
